Gene list: LJP005 BT20 24H-dasatinib-3.33
Species: Homo sapiens
Database: Enrichr library LINCS L1000 Chem Pert
Set type: genes differentially expressed after treatment with a drug or compound
Resource: https://clue.io/

Up-regulated or higher (33):
- HCLS1 (hematopoietic cell-specific Lyn substrate 1)
- SELENOP (selenoprotein P)
- H2BC5 (H2B clustered histone 5)
- CSTA (cystatin A)
- CFB (complement factor B)
- VAMP8 (vesicle associated membrane protein 8)
- HLA-DPA1 (major histocompatibility complex, class II, DP alpha 1)
- TOB1 (transducer of ERBB2, 1)
- GCLC (glutamate-cysteine ligase catalytic subunit)
- LAMP2 (lysosome associated membrane protein 2)
- ZNF423 (zinc finger protein 423)
- NBEA (neurobeachin)
- TTC39A (tetratricopeptide repeat domain 39A)
- RBM47 (RNA binding motif protein 47)
- BCL6 (BCL6 transcription repressor)
- CES1 (carboxylesterase 1)
- TSC22D3 (TSC22 domain family member 3)
- RARRES1 (retinoic acid receptor responder 1)
- SPTSSA (serine palmitoyltransferase small subunit A)
- NUPR1 (nuclear protein 1, transcriptional regulator)
- MAOA (monoamine oxidase A)
- HSD17B4 (hydroxysteroid 17-beta dehydrogenase 4)
- DACH1 (dachshund family transcription factor 1)
- CREG1 (cellular repressor of E1A stimulated genes 1)
- HLA-DRA (major histocompatibility complex, class II, DR alpha)
- CYP4B1 (cytochrome P450 family 4 subfamily B member 1)
- FTH1 (ferritin heavy chain 1)
- UBE2L6 (ubiquitin conjugating enzyme E2 L6)
- VTCN1 (V-set domain containing T cell activation inhibitor 1)
- CP (ceruloplasmin)
- FXYD3 (FXYD domain containing ion transport regulator 3)
- PIP (prolactin induced protein)
- VPS13C (vacuolar protein sorting 13 homolog C)

Down-regulated or lower (56):
CAV1 CCN1 CCN2 CCND1 CD44 CLIC3 CLTB CTNNAL1 CXCL12 CXCL14 DKK1 DLX2 DUSP5 EIF5A EPHA2 FGFR3 FHL2 FLNA FOSL1 GPRC5A H4C3 HOXC10 HOXC6 ID1 IER3
IGHD IGKC IGKV1-5 IL6ST JUN KCNJ15 MAL MICAL2 MMP12 MSX1 MYBL2 MYL9 NR2F2 NT5E PHLDA1 PRMT1 SERPINE2 SLC47A1 SUV39H1 TAGLN THBS1 TLCD3A TNFRSF11B TNFRSF12A TOR1A
TPM1 TPM4 TUBB6 UBE2S UGCG VEGFA
